# LJP006 HCC515 24H-PD-173074-10

Organism: Homo sapiens
Source: Enrichr library LINCS L1000 Chem Pert
Set type: genes differentially expressed after treatment with a drug or compound
Resource: https://clue.io/

Up-regulated or higher (102):
DHCR24, SC5D, PIR, PPARG, IGKC, AARS1, COL14A1, CPD, PSD3, EPRS1, FDPS, ACAT2, FDFT1, SREBF2, POSTN, DHCR7, ASS1, KIAA0753, ACSL3, CHAC1, MAOA, S100A2, SARS1, NIBAN1, HMGCS1,
SLC25A6, ABCC3, AMACR, PCK2, CHRDL1, GULP1, IDH1, CCPG1, THBS4, CBS, NSDHL, SCD, DDIT3, ASNS, ME1, SQLE, VAT1, PYCR1, EIF4EBP1, HSPA13, PECAM1, TSC22D3, CST1, PHGDH, IDS,
IARS1, IGKV1-5, NUPR1, LDLR, CRIP1, MTHFD2, HSPA5, ZNF91, RAP1GAP, TP53I3, IGKV4-1, CEACAM6, SVIL, XPOT, UCHL1, EBP, HMGCR, LPIN1, CARS1, SNHG32, CDKN1A, GRB10, STK39, NPC1, CST3,
MAGED1, CD52, GLS, BEX1, IDI1, HMOX1, ARHGEF2, HSD17B7, CYP51A1, NEBL, FADS1, GDF15, GALC, MSMO1, FOLR1, ATF4, PENK, PRUNE2, SLC7A11, PSAT1, LSS, GARS1, INSIG1, CEACAM5, SESN1,
YARS1, CFD

Down-regulated or lower (162):
LMNB1, MAOB, TK1, PRKDC, STIL, BUB1B, DSCC1, CA12, S100A8, CDH2, TRIP13, RPA2, RFC2, BIRC5, TMEM14A, KIF18B, LYPD1, RFC5, NLRP2, LOC100505650, MCM7, YKT6, CCNE2, ATAD2, CA2,
GJA1, TMEM106C, MCM3, CENPU, CDK1, FEN1, CDC7, MYBL2, APOBEC3B, TPX2, CENPE, DCK, KIF11, MATN2, SCGB2A2, PRIM1, PPP2R1B, RFC4, SMC4, RRM2, DNMT1, HJURP, MCM2, CCL2, IGFBP3,
HELLS, RAD51AP1, GAS1, SPON1, CCNA2, SNX10, NCAPG, RFC3, CENPA, BRCA1, ECT2, DLGAP5, CP, CCNF, PRKD3, NUSAP1, DNAJC9, FANCI, BBOX1, NR2F1, OIP5, GPER1, MCM6, SCGB1D2, KIF14,
GGH, POLE2, FOXM1, TIMELESS, RRM1, CDC6, AURKB, CFI, LIG1, TTK, TOP2A, RACGAP1, MELK, WT1, PRC1, HSPA2, GINS2, CDKN3, NEK2, EZH2, NCAPG2, MAD2L1, CEP55, HOXC6, CHI3L1,
GTSE1, SHCBP1, DTL, MCM5, TYMS, GBP1, ASPM, MTHFD1, MYB, PCNA, MCM4, TACC3, MSX1, PBK, GINS1, CENPF, TDO2, EFHD1, RBP1, VCAM1, RAD54B, NDC80, PFKFB3, KIF20A, SCGB2A1,
TFAP2C, UNG, AURKA, ANP32E, NSD2, BARD1, PCK1, ORC1, PCLAF, STMN1, CDC25A, KIF15, SRSF6, HMMR, EXO1, KIF4A, KNTC1, E2F8, TNC, GMNN, VNN1, RCAN1, RAD51, ZWINT, ASF1B,
CDC20, MCM10, H2AX, TMPO, TFRC, DHFR, CDT1, OXTR, MKI67, S100A9, CDK2, BUB1
